# CRCGN013_HEPG2_24H:E05

Organism: Homo sapiens
Source: Harmonizome dataset Carcinogenome Chemical Perturbation Carcinogenicity Signatures
Set type: small molecule perturbation
Association: gene-small molecule perturbation associations by differential expression of gene following small molecule perturbation
Measurement: gene expression by L1000 assay

d-mannitol 2.51 um perturbation at 24 h in HEPG2 (Carcinogenome)

Increased expression (17):
UBQLN2, CEBPZ, CYCS, MLLT11, CBR3, C2CD2, VAV3, SSBP2, PLSCR3, ABCC5, KCNK1, MYLK, DYNLT3, CDPF1, CCL2, XPNPEP1, ZIC1

Decreased expression (12):
- CCNB2 (cyclin B2)
- GDF15 (growth differentiation factor 15)
- VDAC1 (voltage dependent anion channel 1)
- VAT1 (vesicle amine transport 1)
- PPP2R5E (protein phosphatase 2 regulatory subunit B'epsilon)
- ZNF586 (zinc finger protein 586)
- LDHD (lactate dehydrogenase D)
- TARBP1 (tRNA guanosine 2 -O-methyltransferase TARBP1)
- MAPK13 (mitogen-activated protein kinase 13)
- NRIP1 (nuclear receptor interacting protein 1)
- GNAS (GNAS complex locus)
- EGF (epidermal growth factor)
